Set: Menadione
Species: Homo sapiens
Database: Enrichr library LINCS L1000 Chem Pert Consensus Sigs
Set type: genes differentially expressed after treatment with a drug or compound
Resource: https://maayanlab.cloud/sigcom-lincs/#/Download

Up-regulated or higher (249):
ABCA8, ABCG2, ACSS3, ADA, ADA2, ADAMTS5, ADGRG2, ADIRF, ADM, ADRB2, AHCY, AKAP12, AKR1B10, AKR1C1, AKR1C2, AKR1C3, ALDH1A1, ALDH3A1, ANXA1, AP1S2, AQP1, AQP3, ARC, ARHGEF6, ARMCX1,
ATF3, ATP1A2, AZGP1, BAMBI, BCL2A1, BEX1, BEX4, BMP2, BTG1, BTG2, CBR3, CDH1, CDH2, CDKN1A, CDO1, CES1, CHI3L2, CKS2, CLEC3B, CLU, COXFA4L2, CRYAB, CSTA, CX3CR1, CXCL12,
CXCL8, CYBA, CYP4B1, CYP4F3, DCLK1, DEFB1, DHRS9, DKK1, DNAJB1, DNASE1L3, DNTT, DOK5, DUSP2, DUSP5, DUSP6, EGR1, EGR2, EGR3, ENPEP, ERGIC3, FABP5, FABP7, FCGBP, FHL1, FHL2,
FOS, FOSB, FOSL1, FOSL2, FRZB, FYB1, G0S2, GABARAPL1, GADD45B, GAP43, GATM, GCLM, GGH, GIMAP6, GLDC, GMFG, GNAS, GPM6B, GPX3, GSPT2, GSTO1, GTPBP8, HACD1, HBB, HLA-B,
HMOX1, HSPA1A, HSPA6, HSPA8, HSPB8, HSPH1, HTATIP2, ID1, ID2, ID3, ID4, IER2, IER3, IER5, IFI27, IFI6, IGFBP6, IRF1, ISG20, ITM2A, JUN, JUNB, JUND, KCND3, KCNJ16,
KDSR, KLF2, KLF4, KLF6, KRT13, KRT15, KRT19, KYNU, LAMP3, LBH, LCK, LDB2, LGALS3, LMO2, LPAR2, LSM5, LTF, LY6D, LY75, MAFB, MAGEA3, MAL, MAOB, MCL1, ME1,
MEPCE, MGLL, MRPS16, MRPS2, MRPS30, NAMPT, NES, NFKBIA, NINJ1, NIT2, NKX3-1, NOP53, NPL, NPY1R, NQO1, NRN1, NTRK2, OLFM1, OLFML3, OPHN1, PCDH9, PCOLCE2, PDGFA, PELI2, PGD,
PHLDA1, PHYH, PIR, PLAC8, PLGRKT, PLIN2, PLPP3, PMAIP1, PNP, PPIF, PPP1R15A, PRR7, PSAP, PSMB10, PSMB8, PSMB9, PTHLH, PTN, PUF60, RAB5IF, RAP2B, RBP1, RCBTB2, RCN1, RELN,
RGS2, RGS5, RHOH, RRAGD, RRP8, RRS1, S100A8, S100B, S1PR1, SAT1, SCAND1, SCRG1, SELL, SERPINA3, SGK1, SIK1, SLC39A4, SMAGP, SNX11, SPART, SPRR3, STEAP1, TACSTD2, TCF7, TCIM,
TEK, TENT5A, THBD, THBS4, TIMP4, TIPARP, TMEM176B, TNFAIP3, TP53, TRIP6, TSC22D2, TSPAN7, TUBB2A, TXN, UCHL1, VAT1, ZDHHC4, ZEB2, ZFAND5, ZFP36, ZFP36L2, ZNF423, ZSCAN18, ZW10

Down-regulated or lower (248):
ABCD3, ACACA, ACSL1, ACSL3, ADAM10, ADAM9, ADCY9, ADIPOR2, AGRN, ALCAM, ANKRD28, ANXA3, AP3D1, AP3S1, ARFGAP3, ARHGAP5, ARL8B, ASPM, ATAD2, ATP2A3, AUTS2, BCAM, BICC1, C2CD2, C2CD5,
C4BPB, CALD1, CANT1, CAPN2, CCNB2, CDC50A, CDH11, CDK19, CDKN2A, CEACAM6, CEMIP, CENPF, CETN2, CHKA, CLDN1, CLGN, CLSTN1, COL10A1, COL11A1, COL4A5, COL5A1, COL5A2, CPD, CREB3L2, CRYM,
CST6, CTDSPL, CXCL13, CYFIP1, DAPK1, DCK, DDAH1, DGCR2, DHCR24, DHRS2, DLGAP5, DNAJA3, DOP1B, DPYSL2, EFEMP1, ENPP2, EPS15, EXOC5, EXT1, FAM168B, FAM3C, FAP, FARP1, FBLN1, FBN1,
FGFR2, FGFR3, FLNB, FNBP1L, FOCAD, FZD2, GALNT1, GLO1, GLS, GLT8D2, GMCL1, GNPTAB, GOLGA4, GPATCH8, GPR88, HADHB, HAT1, HERPUD1, HK2, HMG20B, HOXB6, HSPA13, ITGA6, ITGB1, JCHAIN,
JUP, KCNN4, KDELR3, KIF14, KIF1B, KIF20A, KIF2C, KIT, L1CAM, LBR, LMAN1, LMO3, LOX, LOXL2, LPIN1, LRBA, LRIG1, LRRC15, LRRC17, LSS, MAN2A1, MAPK1, MAST2, MAST3, MBOAT7,
MDFIC, MEIS2, MEX3D, MGAT2, MICAL2, MMP11, MMP2, MN1, MRTFB, MTX2, MYLK, MYO1D, MYO5C, MYRF, NARF, NAT1, NBL1, NBPF10, NEDD4, NEK2, NFATC4, NKTR, NOTCH2, NPTN, NR2F2,
NRP1, NSF, NUAK1, NUPR1, NXN, OLA1, OSBPL10, OSBPL3, OSBPL8, OSMR, PALLD, PAPSS1, PAWR, PBK, PDE10A, PDE8A, PDGFC, PDIA4, PEG10, PHTF2, PI4KA, PIEZO1, PIKFYVE, PLAU, PLCB1,
PLOD1, PLS1, PLXNB2, PLXND1, PPFIA1, PPL, PPP3CA, PRKCI, PTK7, PTTG1IP, PXDN, RAB40B, RALGDS, RERE, RGS13, ROCK2, ROGDI, RPS6KA2, RTN3, SACM1L, SCNN1A, SEC23A, SEC24D, SEC31A, SEL1L,
SEMA3C, SFRP4, SGPP1, SH3BP4, SHB, SLC25A14, SLC38A1, SMC4, SMYD3, SNAP23, SNAP25, SNAP29, SNRNP200, SPINK1, SPOCK1, SPP1, SPTSSA, SRP54, SUPV3L1, TASOR2, TBL1X, TCAF1, TENT4A, TGFBR2, TIMM9,
TIMP3, TMED5, TMEM123, TMEM131, TMEM158, TMSB15A, TNFSF10, TNS3, TOP2A, TOX3, TRIO, TTC3, TULP4, TUT4, UBE3C, USP33, WASF1, WASHC4, WDR41, ZEB1, ZKSCAN1, ZNF277, ZZEF1
